# Facilitates Interferon Stimulated Mefs GSE89349 1

Organism: Mus musculus
Source: Enrichr library RNAseq Automatic GEO Signatures Mouse
Set type: genes differentially expressed between conditions of a GEO RNA-seq study

Up-regulated or higher (250):
1700025G04Rik, 2700099C18Rik, 2810025M15Rik, 4930524J08Rik, Abca2, Acat1, Acss2, Actg2, Adam12, Adam15, Add3, Adgrl1, Adh7, Adprh, Agtpbp1, Aldh1a3, Aldh3a1, Alg14, Ankrd29, Anxa2, Arsi, B230219D22Rik, Bace2, Btbd1, Ca5b,
Cacna1b, Cavin1, Cbx1, Ccdc163, Ccdc34, Ccdc80, Ccna2, Ccnb2, Cdh13, Cdhr1, Cdkn2d, Cdkn3, Cdsn, Cenpa, Cenpq, Cltb, Col12a1, Col15a1, Col2a1, Col4a2, Col5a3, Col6a1, Col6a2, Col6a3, Cox20,
Crip1, Crip2, Crlf1, Ctnnbip1, Cxcl14, Cyp20a1, Cyp39a1, Dag1, Ddx59, Depdc1a, Diaph3, Dnajb12, Dnajb14, Dop1b, Dram1, Ect2, Eid1, Eln, Emp2, Epas1, Erbb3, Erc1, Erg, Esco2, Fam169a,
Fanci, Flot2, Fmod, Fn1, Fndc1, Gabpa, Galnt4, Gfpt2, Gfra2, Gins1, Gm10257, Gm17906, Gm1818, Gm28438, Grin3a, Gstp2, H2az2, Hey1, Hmgb1, Hmgb1-ps3, Homer2, Ids, Igfbp5, Igsf8, Il17d,
Il6st, Itga9, Itm2a, Jpt1, Kif11, Knstrn, Kpna2, Kpnb1, Lama4, Lamb2, Lgi4, Lrp4, Lrrn3, Lsm6, Ltbp4, Lxn, Lynx1, Mad2l1, Mal, Map4, Mapk11, Mcoln3, Mcpt8, Megf9, Mettl5,
Mfap5, Mfsd6, Mgll, Mki67, Mmp3, Mpdz, mt-Cytb, mt-Nd1, mt-Nd2, mt-Nd4, Mtrnr2l7, Muc1, Myoc, Nat14, Ncapg, Ncapg2, Nedd4, Negr1, Nfasc, Ngef, Nkain4, Nog, Nop10, Npff, Npnt,
Nrm, Nsd2, Nsg1, Nuf2, Nusap1, Osgep, P2ry2, P4ha3, Pabpc4, Paics, Pam, Papss2, Paqr4, Pcdhb17, Pcdhb19, Pcdhb20, Pcdhb9, Pclaf, Pcolce2, Pcsk6, Pdia5, Peg10, Pgap1, Phyhd1, Pi16,
Pitx1, Ccn3, Pnrc2, Poc1b, Poglut1, Prc1, Prg4, Prrt4, Psat1, Psip1, Ptgr3, Ptms, Pmp22, Qtman, Rab6b, Rad21, Rap2a, Rarres1, Rbfox1, Rbmx, Rcn2, Rdm1, Ret, Rfc5, RP24-560O24.2,
Rpl19-ps11, Rtn4r, Sbsn, Scel, Selenoh, Senp1, Sephs1, Serpina1e, Serpina3g, Serpina3m, Serpina3n, Sfxn5, Sh3bp5, Skap2, Slc16a2, Slc27a6, Slc44a2, Slc66a3, Slurp1, Smc1a, Smc2, Smc4, Spef1, Srd5a1, Stmn1,
Susd2, Svs3a, Syncrip, Taf5, Tenm4, Tent5c, Tfb2m, Timp1, Tmem50b, Tmtc3, Tnmd, Tnn, Tnxb, Top2a, Tppp3, Tspan15, Tspan7, Ttc13, Tyms, U90926, Uchl1, Vit, Wdr97, Xxylt1, Zfp704

Down-regulated or lower (250):
2210409E12Rik, AC133103.1, Acsbg1, Actn1, Adcy7, Adgrl4, Aga, Agrn, Akr1b10, Alas1, Aldh3b1, Amdhd1, Amz1, Ankrd1, Aox1, Apol9a, Apol9b, Aqp5, Arap3, Arhgap6, Asap1, Atg12, Atg14, Atg9b, Atp9a,
B2m, B3gnt3, BC025446, Bdh1, Bdnf, Bst2, Btbd19, C4b, Ca12, Cavin2, Ccdc137, Cd14, Cd74, Cd93, Ces2e, Chodl, Chpf2, Cln3, Col10a1, Colec10, Csprs, Cst3, Cth, Ctsl, Dbt,
Ddit3, Cr2, Dgkh, Dhrs3, Dlk2, Dnm3, Dock8, Dync1h1, Dyrk3, Eaf1, Elmo1, Elovl7, Eme2, Eno3, Eps8l2, Esr1, F2r, Fam110c, Fam227b, Fgd3, Fgfbp1, Fgfbp3, Filip1l, Galk2, Galnt12,
Gask1b, Gba1, Gdnf, Glipr1, GM10160, Gm10548, Gm13988, Gm15433, Gm15697, Gm2619, Gm2635, Gm2666, Gm27149, Gm7592, Gm7609, Gm8126, Gm9574, Gna15, Gpr107, Gxylt2, H1f1, H1f4, H1f5, H2-D1, H2-Eb1,
H2-K1, H2-M2, H2-Q4, H2-Q6, H2-Q7, H2ac18, H2ac4, H2ac6, H2bc11, H2bc4, H2bc6, H3c14, H3c15, H4c11, H4c17, H4c18, H4c8, Hspb8, Hsph1, Htr2b, Ica1, Ier5, Ifi27l2a, Ifitm3, Igfbp7,
Ikbke, Inmt, Inpp5d, Ints12, Irak2, Itga3, Itih2, Kif19a, Klhl13, Kpna2-ps, Krt19, Krt8, Lcor, Ldhd, Leng1, Lgals3bp, Lif, Lmcd1, Lrrc41, Lsg1, Ly6e, Ly6f, Ly6g, Macroh2a3, Mak16,
Man2b1, Man2b2, Masp1, Mdm2, Mkrn1, Mrps18a, Ms4a4d, Msln, Nek10, Nek9, Nhlrc3, Notch4, Npy1r, Oas1a, Oas1d, Oas1g, Oas1h, Oas2, Oas3, Obscn, P2rx6, P2rx7, Parm1, Pcdhgb1, Pde8b,
Pierce1, Pkp2, Plb1, Plekhb2, Plekhn1, Plin2, Pmaip1, Pnliprp2, Polr1has, Ppp1r12b, Prdx5, Procr, Psme3ip1, Ptgs1, Ptprk, Rasgrp3, Rnf128, Rnf25, Robo3, Rps2-ps13, Rsph4a, Rtf2, S100a7a, Scfd2, Serp2,
Spp1, Sh2d1b1, Shisa5, Slc16a4, Slc24a3, Slc60a2-ps2, Snw1, Sorl1, Sp100, Sp140l2, Spaca9, Specc1, Srms, St14, Stbd1, Stmn4, Stxbp2, Styk1, Surf1, Svopl, Synj2, Synpo2, Syt12, Syt2, Tcaf3,
Tcim, Tcn2, Tes, Thbs2, Tm4sf1, Tmc7, Tnfrsf1b, Tns4, Lcp1, Trim35, Trio, Ttc1, Ttll11, Tuft1, Twist2, Ubap1, Ubc, Uqcc1, Vps53, Vtcn1, Wdfy4, Wfs1, Xk, Zfp110, Zfp750

Study: GSE89349
